Organism: Homo sapiens
Source: Harmonizome dataset LINCS L1000 CMAP Signatures of Differentially Expressed Genes for Small Molecules
Set type: small molecule perturbation
Association: gene-small molecule associations by differential expression of gene following small molecule perturbation
Measurement: gene expression by L1000 assay

Increased expression (41):
- 1060P11.3
- ABLIM1 (actin binding LIM protein 1)
- AKR1C2 (aldo-keto reductase family 1 member C2)
- ASS1 (argininosuccinate synthase 1)
- CA12 (carbonic anhydrase 12)
- DNAJB1 (DnaJ heat shock protein family (Hsp40) member B1)
- HSPA1A (heat shock protein family A (Hsp70) member 1A)
- HSPA6 (heat shock protein family A (Hsp70) member 6)
- HSPH1 (heat shock protein family H (Hsp110) member 1)
- ID2 (inhibitor of DNA binding 2)
- IGKC (immunoglobulin kappa constant)
- IGKV1-5 (immunoglobulin kappa variable 1-5)
- JUNB (JunB proto-oncogene, AP-1 transcription factor subunit)
- KRT16 (keratin 16)
- KRT17 (keratin 17)
- KRT19 (keratin 19)
- KRT23 (keratin 23)
- KRT6A (keratin 6A)
- KRT7 (keratin 7)
- LGALS4 (galectin 4)
- LYZ (lysozyme)
- PCK1 (phosphoenolpyruvate carboxykinase 1)
- PDZD2 (PDZ domain containing 2)
- PFKFB3 (6-phosphofructo-2-kinase/fructose-2,6-biphosphatase 3)
- PPP1R15A (protein phosphatase 1 regulatory subunit 15A)
- PYCARD (PYD and CARD domain containing)
- RGS4 (regulator of G protein signaling 4)
- RUNX3 (RUNX family transcription factor 3)
- S100A2 (S100 calcium binding protein A2)
- SDC1 (syndecan 1)
- SEL1L3 (SEL1L family member 3)
- SFN (stratifin)
- SLPI (secretory leukocyte peptidase inhibitor)
- SMAD3 (SMAD family member 3)
- SPOCK2 (SPARC (osteonectin), cwcv and kazal like domains proteoglycan 2)
- SPRR1B (small proline rich protein 1B)
- TCEAL2 (transcription elongation factor A like 2)
- TMEM100 (transmembrane protein 100)
- TRIM29 (tripartite motif containing 29)
- TUBA4A (tubulin alpha 4a)
- VCAM1 (vascular cell adhesion molecule 1)

Decreased expression (21):
CD99, QPCT, GPM6A, NRN1, APOD, HHEX, DPYSL3, TBC1D9B, CXCL14, FKBP5, MAD2L1BP, SPP1, CDC5L, H2BC8, PNMA1, FASTKD5, SPOCK1, CPB1, SLC29A1, ZBTB18, CLEC2B

Gene set: BRD-A39996500_radicicol_LNCAP_3_h_0.04_um
